Carbidopa (monohydrate)_HT-29
Homo sapiens, Harmonizome dataset Tahoe Therapeutics Tahoe 100M Perturbation Atlas

Carbidopa (monohydrate) perturbation in HT-29 cell line (Tahoe Therapeutics)

Set type: drug perturbation
Association: gene-drug perturbation associations by differential expression of gene following drug perturbation
Measurement: gene expression by RNA-seq

Increased expression (100):
- HSP90B1 (heat shock protein 90 beta family member 1)
- FNDC3B (fibronectin type III domain containing 3B)
- GPRC5A (G protein-coupled receptor class C group 5 member A)
- ZBTB20 (zinc finger and BTB domain containing 20)
- HSPA5 (heat shock protein family A (Hsp70) member 5)
- GOLGA4 (golgin A4)
- SAMD12 (sterile alpha motif domain containing 12)
- P4HA1 (prolyl 4-hydroxylase subunit alpha 1)
- ADARB1 (adenosine deaminase RNA specific B1)
- RB1CC1 (RB1 inducible coiled-coil 1)
- MBNL2 (muscleblind like splicing regulator 2)
- FAM13A (family with sequence similarity 13 member A)
- PDIA3 (protein disulfide isomerase family A member 3)
- ATP1B1 (ATPase Na+/K+ transporting subunit beta 1)
- ZMYM2 (zinc finger MYM-type containing 2)
- AKAP9 (A-kinase anchoring protein 9)
- N4BP2L2 (NEDD4 binding protein 2 like 2)
- PNISR (PNN interacting serine and arginine rich protein)
- OGA (O-GlcNAcase)
- LYZ (lysozyme)
- PIK3C2A (phosphatidylinositol-4-phosphate 3-kinase catalytic subunit type 2 alpha)
- GSK3B (glycogen synthase kinase 3 beta)
- GBE1 (1,4-alpha-glucan branching enzyme 1)
- RNF43 (ring finger protein 43)
- PDIA4 (protein disulfide isomerase family A member 4)
- HELZ (helicase with zinc finger)
- USP3 (ubiquitin specific peptidase 3)
- PTEN (phosphatase and tensin homolog)
- BIRC6 (baculoviral IAP repeat containing 6)
- ESRP1 (epithelial splicing regulatory protein 1)
- SPINT2 (serine peptidase inhibitor, Kunitz type 2)
- PTK2 (protein tyrosine kinase 2)
- PLOD2 (procollagen-lysine,2-oxoglutarate 5-dioxygenase 2)
- DNAJC3 (DnaJ heat shock protein family (Hsp40) member C3)
- KMT2E (lysine methyltransferase 2E (inactive))
- SBF2 (SET binding factor 2)
- COG5 (component of oligomeric golgi complex 5)
- KMT2C (lysine methyltransferase 2C)
- HYOU1 (hypoxia up-regulated 1)
- CALR (calreticulin)
- RIOK3 (RIO kinase 3)
- CREB3L1 (cAMP responsive element binding protein 3 like 1)
- UBE2K (ubiquitin conjugating enzyme E2 K)
- PABPC1 (poly(A) binding protein cytoplasmic 1)
- CSNK1A1 (casein kinase 1 alpha 1)
- EXT1 (exostosin glycosyltransferase 1)
- CCDC186 (coiled-coil domain containing 186)
- ZNF292 (zinc finger protein 292)
- ARHGEF12 (Rho guanine nucleotide exchange factor 12)
- SERPINB1 (serpin family B member 1)
- ZNF638 (zinc finger protein 638)
- RNF145 (ring finger protein 145)
- SCNN1A (sodium channel epithelial 1 subunit alpha)
- INTS6 (integrator complex subunit 6)
- NBEAL1 (neurobeachin like 1)
- ZFAND3 (zinc finger AN1-type containing 3)
- RTN3 (reticulon 3)
- NFIA (nuclear factor I A)
- DSTN (destrin, actin depolymerizing factor)
- ERO1A (endoplasmic reticulum oxidoreductase 1 alpha)
- MAP3K2 (mitogen-activated protein kinase kinase kinase 2)
- RBPJ (recombination signal binding protein for immunoglobulin kappa J region)
- HOXB3 (homeobox B3)
- ADAM17 (ADAM metallopeptidase domain 17)
- CNNM2 (cyclin and CBS domain divalent metal cation transport mediator 2)
- SEL1L (SEL1L adaptor subunit of SYVN1 ubiquitin ligase)
- WDR26 (WD repeat domain 26)
- UBR5 (ubiquitin protein ligase E3 component n-recognin 5)
- MAPK6 (mitogen-activated protein kinase 6)
- PARD6B (par-6 family cell polarity regulator beta)
- PDS5B (PDS5 cohesin associated factor B)
- JMY (junction mediating and regulatory protein, p53 cofactor)
- EREG (epiregulin)
- TMEM165 (transmembrane protein 165)
- XPO1 (exportin 1)
- GARS1 (glycyl-tRNA synthetase 1)
- UBR2 (ubiquitin protein ligase E3 component n-recognin 2)
- ARID4B (AT-rich interaction domain 4B)
- TNS4 (tensin 4)
- TM4SF4 (transmembrane 4 L six family member 4)
- PELI1 (pellino E3 ubiquitin protein ligase 1)
- PHC3 (polyhomeotic homolog 3)
- RAB6A (RAB6A, member RAS oncogene family)
- MKLN1 (muskelin 1)
- RPL21 (ribosomal protein L21)
- ATP2A2 (ATPase sarcoplasmic/endoplasmic reticulum Ca2+ transporting 2)
- PIAS1 (protein inhibitor of activated STAT 1)
- UACA (uveal autoantigen with coiled-coil domains and ankyrin repeats)
- PPP6R3 (protein phosphatase 6 regulatory subunit 3)
- TMEM135 (transmembrane protein 135)
- INSIG2 (insulin induced gene 2)
- POFUT4 (protein O-fucosyltransferase 4)
- SPRED1 (sprouty related EVH1 domain containing 1)
- FBXO42 (F-box protein 42)
- MINDY2 (MINDY lysine 48 deubiquitinase 2)
- EHF (ETS homologous factor)
- SLC31A1 (solute carrier family 31 member 1)
- LCOR (ligand dependent nuclear receptor corepressor)
- CDK8 (cyclin dependent kinase 8)
- DLG1 (discs large MAGUK scaffold protein 1)

Decreased expression (100):
- FTH1 (ferritin heavy chain 1)
- LMO7 (LIM domain 7)
- CD55 (CD55 molecule (Cromer blood group))
- KRT20 (keratin 20)
- TJP1 (tight junction protein 1)
- LOC102724023 (glutamine amidotransferase class 1 domain containing 3B)
- ST3GAL1 (ST3 beta-galactoside alpha-2,3-sialyltransferase 1)
- MYH14 (myosin heavy chain 14)
- TPT1 (tumor protein, translationally-controlled 1)
- B4GALT5 (beta-1,4-galactosyltransferase 5)
- EPS8 (EGFR pathway substrate 8, signaling adaptor)
- RAB7A (RAB7A, member RAS oncogene family)
- SLC45A4 (solute carrier family 45 member 4)
- CYP3A5 (cytochrome P450 family 3 subfamily A member 5)
- EGR1 (early growth response 1)
- MYO1E (myosin IE)
- SLC7A1 (solute carrier family 7 member 1)
- LAMA4 (laminin subunit alpha 4)
- GAPDH (glyceraldehyde-3-phosphate dehydrogenase)
- JUN (Jun proto-oncogene, AP-1 transcription factor subunit)
- LRRFIP1 (LRR binding FLII interacting protein 1)
- GMDS (GDP-mannose 4,6-dehydratase)
- LOC112694756 (uncharaterized LOC112694756)
- SQSTM1 (sequestosome 1)
- STK24 (serine/threonine kinase 24)
- BAIAP2L1 (BAR/IMD domain containing adaptor protein 2 like 1)
- SLC7A11 (solute carrier family 7 member 11)
- TRIB1 (tribbles pseudokinase 1)
- ITPKC (inositol-trisphosphate 3-kinase C)
- TMSB10 (thymosin beta 10)
- MACC1 (MET transcriptional regulator MACC1)
- KRT18 (keratin 18)
- FTL (ferritin light chain)
- DIAPH2 (diaphanous related formin 2)
- TMC5 (transmembrane channel like 5)
- ACTG1 (actin gamma 1)
- ETV6 (ETS variant transcription factor 6)
- MKI67 (marker of proliferation Ki-67)
- AHNAK (AHNAK nucleoprotein)
- ZSWIM6 (zinc finger SWIM-type containing 6)
- ERN1 (endoplasmic reticulum to nucleus signaling 1)
- ROCK2 (Rho associated coiled-coil containing protein kinase 2)
- FLNB (filamin B)
- ANXA2 (annexin A2)
- ARHGAP32 (Rho GTPase activating protein 32)
- ABCC3 (ATP binding cassette subfamily C member 3)
- EXPH5 (exophilin 5)
- TRAPPC9 (trafficking protein particle complex subunit 9)
- SMAD3 (SMAD family member 3)
- ITGA6 (integrin subunit alpha 6)
- GAREM1 (GRB2 associated regulator of MAPK1 subtype 1)
- ACTN4 (actinin alpha 4)
- SGMS2 (sphingomyelin synthase 2)
- B4GALNT3 (beta-1,4-N-acetyl-galactosaminyltransferase 3)
- TBL1XR1 (TBL1X/Y related 1)
- SEPTIN9 (septin 9)
- SULF2 (sulfatase 2)
- BCL2L1 (BCL2 like 1)
- MYO5B (myosin VB)
- MUC13 (mucin 13, cell surface associated)
- SMURF1 (SMAD specific E3 ubiquitin protein ligase 1)
- CBL (Cbl proto-oncogene)
- PTPRK (protein tyrosine phosphatase receptor type K)
- PITPNC1 (phosphatidylinositol transfer protein cytoplasmic 1)
- WWC1 (WW and C2 domain containing 1)
- RDH13 (retinol dehydrogenase 13)
- PGCKA1 (PDCD10 and GCKIII kinases associated 1)
- RPL13A (ribosomal protein L13a)
- DDX5 (DEAD-box helicase 5)
- NAMPT (nicotinamide phosphoribosyltransferase)
- PPARD (peroxisome proliferator activated receptor delta)
- RALY (RALY heterogeneous nuclear ribonucleoprotein)
- NTN4 (netrin 4)
- ST14 (ST14 transmembrane serine protease matriptase)
- PRR5L (proline rich 5 like)
- EZR (ezrin)
- PTPN12 (protein tyrosine phosphatase non-receptor type 12)
- HKDC1 (hexokinase domain containing 1)
- RNF24 (ring finger protein 24)
- HDLBP (high density lipoprotein binding protein)
- NPC1 (NPC intracellular cholesterol transporter 1)
- RND3 (Rho family GTPase 3)
- CAPN8 (calpain 8)
- LAMB3 (laminin subunit beta 3)
- RAD21 (RAD21 cohesin complex component)
- AGO2 (argonaute RISC catalytic component 2)
- ASPH (aspartate beta-hydroxylase)
- FHL2 (four and a half LIM domains 2)
- AREG (amphiregulin)
- DUSP16 (dual specificity phosphatase 16)
- ARHGAP23 (Rho GTPase activating protein 23)
- TXNRD1 (thioredoxin reductase 1)
- ARIH1 (ariadne RBR E3 ubiquitin protein ligase 1)
- TNFRSF21 (TNF receptor superfamily member 21)
- WNT2B (Wnt family member 2B)
- PTMA (prothymosin alpha)
- RPL34 (ribosomal protein L34)
- EXOC4 (exocyst complex component 4)
- POF1B (POF1B actin binding protein)
- FOSB (FosB proto-oncogene, AP-1 transcription factor subunit)
